Organism: Homo sapiens
Source: Enrichr library LINCS L1000 CRISPR KO Consensus Sigs
Set type: genes differentially expressed after knockdown, knockout, mutation or overexpression of the named gene
Resource: https://maayanlab.cloud/sigcom-lincs/#/Download

Up-regulated or higher (246):
A2M, ABCB1, ABHD6, ACAP2, ACYP2, ADAMDEC1, ADGRG2, AGPAT5, ANGPT1, ANP32E, ANPEP, APLP2, AQP3, ATP5ME, BCAP31, BEX1, BEX4, BST2, CADM1, CARTPT, CAV1, CCL19, CCL2, CD302, CD320,
CD36, CD40, CD99, CDC20, CDCA4, CDKN2C, CERK, CHGB, CHI3L2, CHN1, CHN2, CKB, CKS1B, CLCA1, CLIC2, CLU, COL15A1, COL4A5, CPB1, CPE, CPQ, CPVL, CRIP2, CRKL, CSK,
CTSC, CTSH, CXCL12, CXCL14, CXCL9, DACH1, DCLK1, DCPH1, DEFA5, DEFA6, DEK, DHRS11, DKK4, DLK1, DMD, DNAJA3, DNASE1L3, DNMT3B, DPM3, DST, EDN3, EDNRB, EEF1A2, ELK3, ENPP2,
EPS8, ESR1, F13A1, FABP1, FADS1, FADS2, FBXO21, FCGBP, FGF13, FGFR3, FRZB, FUBP1, GABRE, GGH, GNAS, GNG11, GRB7, GRIA2, HADH, HHEX, HLA-C, HLA-F, HS2ST1, HSPA4, IARS2,
ID1, IGFBP5, IL13RA2, IMP3, INPP5A, ITGB3BP, ITM2A, KANK2, KCND3, KCNK3, KIF18B, KLHL23, KRT19, L1CAM, LDOC1, LGALS1, LIMS1, LMNB2, LMO2, LMO3, LSM5, LSM6, LUM, LY6E, MAD2L1,
MAF, MAN2A1, MANSC1, MAOA, MAP7, MARCKSL1, MBOAT7, MEIS1, MLLT10, MOCS2, MPZL2, MYBL1, MYCN, NEFH, NEMP1, NETO2, NID1, NPY1R, NUSAP1, OBSL1, OIP5, OLFM1, P4HB, PAFAH1B1, PAXBP1,
PBX1, PCCA, PCP4, PCSK1, PDE10A, PDE8B, PDGFC, PDGFD, PDK3, PDLIM3, PDZRN3, PEG3, PHACTR2, PIP4K2A, PLAT, PLEK, PLIN2, PLPP1, PLXNC1, PMP22, PPA2, PPOX, PPP1CB, PPP3CA, PRC1,
PRDX2, PRKACB, PRKAR2B, PRKD3, PSMD6, PTCH1, RALB, RDX, REEP1, RGS1, RGS5, RHOBTB3, RPS4Y1, RRS1, RTN2, SCGB1D2, SCML1, SCYL2, SDC2, SELENOP, SEMA4C, SERPINA6, SERPINF1, SERPINI1, SGK1,
SHC1, SLC24A3, SLC25A15, SLC26A2, SLC29A1, SLC38A1, SLC5A6, SNAP25, SNX13, SPARC, SPARCL1, SPINK2, SPRED2, SPRY1, SPTSSA, SSBP2, SSX2IP, SUB1, SUMO3, TBC1D9, TENT5A, TFPI, TGFBI, TGFBR3, TIMP3,
TM2D1, TMEM123, TMEM14B, TMEM158, TMEM43, TNC, TNS3, TPD52L1, TPH1, TSPAN12, TSPAN13, TSPAN7, TXLNA, UGP2, UGT2B17, USP34, VANGL1, VCL, VIM, XPO7, ZNF512B

Down-regulated or lower (243):
ABHD4, ADO, AK1, AK4, AKAP12, AKR1B10, ALDH1A1, ALDH1A3, ALDH3B1, ANO1, ANXA3, AP2B1, APOL3, AQP9, ARFIP2, ASNS, ASS1, ATF4, ATP6V1D, ATP9A, AZU1, BAMBI, BGN, BHLHE41, BIK,
BIN1, BLVRB, BMP2, BPGM, BPI, BTK, CA12, CALB1, CAPN3, CCL20, CCN2, CD19, CD38, CD55, CD9, CDK14, CDK5RAP3, CEACAM5, CEACAM6, CEACAM8, CEBPD, CFDP1, CHAC1, CIAO3, CLEC11A,
CLIP2, COG7, COL9A2, COPG1, CRCT1, CRYAB, CSRP2, CST7, CXCL1, CXCL5, CXCL8, CYBB, CYP1B1, DDAH1, DEFA4, DEFB1, DEFB4A, DHRS3, DIPK1A, DLST, DNAJC7, DNMBP, DNTT, DSG3, E2F2,
EDN1, EFNA1, EIF3F, ELANE, ELF3, ENC1, F2RL1, F3, F5, FABP5, FIS1, FMO2, FOXG1, FRMD4B, FUT8, G0S2, GABRP, GALNT14, GATA6, GCNT3, GPRC5A, GPX1, GPX2, GSDME, GSTP1,
HAS1, HBEGF, HIP1R, HMGCS1, HSPA1A, HSPA2, IER3, IFI27, IFITM2, IGF2BP2, IGFBP2, IGLL1, IL1A, IL1RN, INHBA, IPO7, ITGAM, ITGBL1, KCTD12, KDELR3, KDM5A, KLF2, KLK10, KLK11, KLK12,
KLK13, KLK6, KLRK1, KRT14, KRT17, LAMC2, LCN2, LGALS4, LIF, LTBP2, LTF, MAFB, MAL, MALL, MET, METRN, MICAL2, MID1IP1, MISP, MKRN1, MMP10, MMP7, MUC4, MUC5AC, MUC5B,
MVP, MYB, MYRF, MZB1, NADSYN1, NFKBIA, NKG7, NPIPB3, NRBF2, NUDT9, OPTN, OXA1L, PALLD, PAPSS2, PDE4DIP, PDZK1IP1, PENK, PI3, PLAUR, PLBD1, PLLP, PNMA2, POU2AF1, PRTN3, PTHLH,
PTPRCAP, RAB11FIP1, RABAC1, RASGRP1, RBM34, RBP4, RCAN1, RELB, RGS4, RHCG, RNF167, RRBP1, RTP4, S100A12, S100A9, S100P, SCEL, SERPINB1, SERPINB2, SERPINB5, SERPINB6, SERPINB8, SFRP4, SHB, SIRPA,
SIRT3, SLAMF7, SLC12A2, SLC12A7, SLC2A6, SLC38A7, SLC4A4, SLPI, SMAD3, SMCO4, SOX9, SPINK1, SPRR2B, SPRR3, SRD5A1, STC2, STK39, SULF1, SULT1C2, TAF10, TALDO1, TARP, TCN1, TFF2, TM4SF4,
TMC5, TNFAIP2, TNFAIP3, TNFAIP8, TNFSF10, TNIP1, TPM2, TPP1, TRIM16, TSPAN3, TSPAN8, TSPO, UCHL1, VAT1, VNN1, VPREB1, WDR7, WNT2

Set: DCAKD
